Organism: Homo sapiens
Source: Harmonizome dataset Tahoe Therapeutics Tahoe 100M Perturbation Atlas
Set type: drug perturbation
Association: gene-drug perturbation associations by differential expression of gene following drug perturbation
Measurement: gene expression by RNA-seq

Increased expression (100):
HSPA5, HSP90B1, NDRG1, HSP90AB1, MDM2, EREG, GOLGA4, GAPDH, DSCAM, PABPC1, TNFRSF10B, FAM13A, FAT1, ANKRD11, TXNIP, ZFAND3, CEMIP, GPRC5A, MBNL2, RNF145, CD46, MYH9, FLNB, HNRNPA1, MED13L,
MACF1, EEF2, FNDC3B, CALR, RNF43, PRELID2, WAC, FBXW7, OGA, ZNF292, ACTN4, LMO7, RBPJ, PPP2R2A, LDHA, ESYT2, SPTBN1, FTH1, TNS4, KDM3A, PDIA4, PUM2, GSK3B, CCNY, CTNND1,
CEMIP2, SLC2A1, GFPT1, SEC31A, CTNNB1, PTEN, TRA2A, UBA6, SEL1L, KMT2E, NPM1, DSPP, RBM39, SHB, ARHGAP32, PIGR, EIF4G2, PICALM, TRIM2, PCBP2, NEBL, FHIP1A, ITPRID2, KRT18, EXT1,
SETD5, DNAJC3, TFG, EPS8, ENO1, HDLBP, MON2, GARS1, RAB3GAP1, KDM6A, CTBP2, EIF4B, ATXN1, GRB10, COPA, NEK7, TM9SF3, ERRFI1, ADAM9, NBAS, BIRC6, HELZ, TM9SF2, KMT2C, VEGFA

Decreased expression (100):
PTMA NPSR1 ATP1B1 CD55 TMSB10 ALCAM ONECUT3 TPT1 MT2A NALF1 RPS6 GREB1L ACTG1 AHNAK GRIN2B MUC6 MUC5AC SOX4 CEACAM5 EHBP1 MT1E BCAT1 PITPNC1 SLC35F3 RNF217
TPM4 FTL HMGB1 MT1X S100A6 LOC102724023 PTPRK MYO1E CLOCK SAMD5 GCC2 GTF2IRD1 CACNB2 RPS19 IER3 MTAP MECOM RIN2 GULP1 SVIL ARHGAP6 B4GALNT3 RPLP1 DIAPH2 LAMA4
ITPR2 TFF1 KANK1 CCDC91 SRPK1 FERMT1 MAML3 HMGA2 ARL6IP1 CALB1 NRN1 SERPINE2 EEPD1 LSAMP ST3GAL1 DEK EPHB2 VCAN AHI1 CRACD NASP CSTB PRDX2 FUT8 PSD3
ABR ROCK2 CNKSR3 RPS27A CCSER1 WLS TSC22D1 EZR PKP4 PHACTR2 LPP CEACAM6 KPNB1 PARP4 INSR NBEAL1 LMNA RPS6KA5 PA2G4 DCBLD2 SMARCC1 SH3D19 GNB1 CUX1 CCND1

Gene list: Rutin (trihydrate)_LS 180
Rutin (trihydrate) perturbation in LS 180 cell line (Tahoe Therapeutics)
